# CPC006 EFO27 6H-glyburide-10.0

Organism: Homo sapiens
Source: Enrichr library LINCS L1000 Chem Pert
Set type: genes differentially expressed after treatment with a drug or compound
Resource: https://clue.io/

Up-regulated or higher (72):
- AAK1 (AP2 associated kinase 1)
- ACLY (ATP citrate lyase)
- ACOT9 (acyl-CoA thioesterase 9)
- ADCYAP1 (adenylate cyclase activating polypeptide 1)
- AFF1 (ALF transcription elongation factor 1)
- AHCY (adenosylhomocysteinase)
- AKR7A3 (aldo-keto reductase family 7 member A3)
- ALMS1 (ALMS1 centrosome and basal body associated protein)
- ANAPC5 (anaphase promoting complex subunit 5)
- APEH (acylaminoacyl-peptide hydrolase)
- ARPC2 (actin related protein 2/3 complex subunit 2)
- ASGR2 (asialoglycoprotein receptor 2)
- ATG3 (autophagy related 3)
- ATP8A1 (ATPase phospholipid transporting 8A1)
- ATXN1 (ataxin 1)
- CACNA1I (calcium voltage-gated channel subunit alpha1 I)
- CASKIN2 (CASK interacting protein 2)
- CASP6 (caspase 6)
- CFH (complement factor H)
- CLN3 (CLN3 lysosomal/endosomal transmembrane protein, battenin)
- CMAS (cytidine monophosphate N-acetylneuraminic acid synthetase)
- COX7B (cytochrome c oxidase subunit 7B)
- CRY2 (cryptochrome circadian regulator 2)
- CRYGA (crystallin gamma A)
- CRYGB (crystallin gamma B)
- CRYGC (crystallin gamma C)
- DCAF8 (DDB1 and CUL4 associated factor 8)
- DNTTIP2 (deoxynucleotidyltransferase terminal interacting protein 2)
- EIF4B (eukaryotic translation initiation factor 4B)
- EXOG (exo/endonuclease G)
- FAM184A (family with sequence similarity 184 member A)
- FBLN2 (fibulin 2)
- FGA (fibrinogen alpha chain)
- FN1 (fibronectin 1)
- FZD1 (frizzled class receptor 1)
- GAPDH (glyceraldehyde-3-phosphate dehydrogenase)
- GAR1 (GAR1 ribonucleoprotein)
- GARRE1 (granule associated Rac and RHOG effector 1)
- GAS2 (growth arrest specific 2)
- GRIN1 (glutamate ionotropic receptor NMDA type subunit 1)
- HADHA (hydroxyacyl-CoA dehydrogenase trifunctional multienzyme complex subunit alpha)
- HDGFL3 (HDGF like 3)
- HEMK1 (HemK methyltransferase 1, mitochondrial release factors N(5)-glutamine)
- HLF (HLF transcription factor, PAR bZIP family member)
- HLTF (helicase like transcription factor)
- HMBS (hydroxymethylbilane synthase)
- HSPH1 (heat shock protein family H (Hsp110) member 1)
- HUS1 (HUS1 checkpoint clamp component)
- IGHM (immunoglobulin heavy constant mu)
- IQSEC3 (IQ motif and Sec7 domain ArfGEF 3)
- ITCH (itchy E3 ubiquitin protein ligase)
- ITGA8 (integrin subunit alpha 8)
- LETM1 (leucine zipper and EF-hand containing transmembrane protein 1)
- LSM14A (LSM14A mRNA processing body assembly factor)
- MAP4K5 (mitogen-activated protein kinase kinase kinase kinase 5)
- MELK (maternal embryonic leucine zipper kinase)
- NMT1 (N-myristoyltransferase 1)
- NR3C1 (nuclear receptor subfamily 3 group C member 1)
- PGGT1B (protein geranylgeranyltransferase type I subunit beta)
- PLEKHH3 (pleckstrin homology, MyTH4 and FERM domain containing H3)
- PMS2P5 (PMS1 homolog 2, mismatch repair system component pseudogene 5)
- PPP2R5A (protein phosphatase 2 regulatory subunit B'alpha)
- RAB11FIP2 (RAB11 family interacting protein 2)
- STX1A (syntaxin 1A)
- TBC1D1 (TBC1 domain family member 1)
- UBE3C (ubiquitin protein ligase E3C)
- URI1 (URI1 prefoldin like chaperone)
- ZNF783 (zinc finger protein 783)
- ZNF862 (zinc finger protein 862)
- ZNHIT2 (zinc finger HIT-type containing 2)
- ZNHIT3 (zinc finger HIT-type containing 3)
- ZNHIT6 (zinc finger HIT-type containing 6)

Down-regulated or lower (60):
- CD7 (CD7 molecule)
- ASMT (acetylserotonin O-methyltransferase)
- DZIP1 (DAZ interacting zinc finger protein 1)
- BAD (BCL2 associated agonist of cell death)
- CYP3A43 (cytochrome P450 family 3 subfamily A member 43)
- SAP30 (Sin3A associated protein 30)
- EIF2B3 (eukaryotic translation initiation factor 2B subunit gamma)
- ADCK2 (aarF domain containing kinase 2)
- PRDX3 (peroxiredoxin 3)
- ATF4 (activating transcription factor 4)
- CEP85 (centrosomal protein 85)
- HFE (homeostatic iron regulator)
- CA12 (carbonic anhydrase 12)
- MRM1 (mitochondrial rRNA methyltransferase 1)
- FPGS (folylpolyglutamate synthase)
- UBR5 (ubiquitin protein ligase E3 component n-recognin 5)
- DR1 (down-regulator of transcription 1)
- PPP4C (protein phosphatase 4 catalytic subunit)
- GMNN (geminin DNA replication inhibitor)
- CDK17 (cyclin dependent kinase 17)
- ASGR1 (asialoglycoprotein receptor 1)
- ARHGAP35 (Rho GTPase activating protein 35)
- MTCL1 (microtubule crosslinking factor 1)
- IL13RA1 (interleukin 13 receptor subunit alpha 1)
- ELK4 (ETS transcription factor ELK4)
- DLEC1 (DLEC1 cilia and flagella associated protein)
- C19orf53 (chromosome 19 open reading frame 53)
- CCNB1 (cyclin B1)
- CPNE6 (copine 6)
- NQO2 (N-ribosyldihydronicotinamide:quinone dehydrogenase 2)
- COPS8 (COP9 signalosome subunit 8)
- PMPCA (peptidase, mitochondrial processing subunit alpha)
- CERS4 (ceramide synthase 4)
- COPS7B (COP9 signalosome subunit 7B)
- SMC3 (structural maintenance of chromosomes 3)
- UTP25 (UTP25 small subunit processome component)
- GAP43 (growth associated protein 43)
- FAM234B (family with sequence similarity 234 member B)
- IFNA2 (interferon alpha 2)
- BNIP3 (BCL2 interacting protein 3)
- CXCR5 (C-X-C motif chemokine receptor 5)
- DKK3 (dickkopf Wnt signaling pathway inhibitor 3)
- WASF3 (WASP family member 3)
- NR2F6 (nuclear receptor subfamily 2 group F member 6)
- BABAM2 (BRISC and BRCA1 A complex member 2)
- CNOT8 (CCR4-NOT transcription complex subunit 8)
- AGXT (alanine--glyoxylate aminotransferase)
- ZNF443 (zinc finger protein 443)
- DICER1 (dicer 1, ribonuclease III)
- PNLIPRP2 (pancreatic lipase related protein 2 (gene/pseudogene))
- CCNH (cyclin H)
- DSP (desmoplakin)
- IL22RA1 (interleukin 22 receptor subunit alpha 1)
- BRAP (BRCA1 associated protein)
- AQP1 (aquaporin 1 (Colton blood group))
- DTNA (dystrobrevin alpha)
- CNGB1 (cyclic nucleotide gated channel subunit beta 1)
- ARFRP1 (ARF related protein 1)
- ALDH1B1 (aldehyde dehydrogenase 1 family member B1)
- CHRD (chordin)
